Set: BRD-K67519589_-666_HA1E_6.0_h_10.0_um
Species: Homo sapiens
Database: Harmonizome dataset LINCS L1000 CMAP Signatures of Differentially Expressed Genes for Small Molecules
Set type: small molecule perturbation
Association: gene-small molecule associations by differential expression of gene following small molecule perturbation
Measurement: gene expression by L1000 assay

Increased expression (58):
1060P11.3, ACSL3, ANXA1, AZGP1, BCL11A, BZW2, CAV1, CD55, CIAO3, COL11A1, CXCL10, CXCL11, CXCL14, CXCL9, DEPTOR, DSP, FYB1, GNAQ, HBB, HERPUD1, HHEX, HMGCS1, IGFBP5, IKZF1, ITGA4,
ITPR2, KRT14, KRT15, KRT7, LEF1, LMO2, LPAR6, LUM, MAN1A1, MAP4K4, MYB, OPN3, PDE4B, PRKCQ, S100A8, S100A9, SCGB1D2, SCGB2A2, SERINC5, SH3BP4, SPTSSA, SULF1, TACSTD2, TARBP1, TCF7L2,
TLR4, TRIM22, VAPB, VEGFA, VSNL1, WASHC4, XBP1, ZBED2

Decreased expression (40):
ARPC4, SRSF6, FOLR1, RNF128, TNFAIP2, SPON1, SPINK1, MXRA7, IL17RB, BLTP2, SET, MAN2B1, BST2, PNMA1, UCHL1, HSPA8, KDELR3, MME, CDC42, DNAJC12, B3GNT1, CD99, FLNA, TPSB2, DPP4,
SPATS2L, NUDCD3, NT5DC2, SMARCD2, CHAC1, MICALL1, RFC2, ATF3, LTBP3, COL14A1, PLEC, ANXA6, RAMP1, PLXNB2, GAL
